# CPC006 WSUDLCL2 6H-sirolimus-10.0

Organism: Homo sapiens
Source: Enrichr library LINCS L1000 Chem Pert
Set type: genes differentially expressed after treatment with a drug or compound
Resource: https://clue.io/

Up-regulated or higher (67):
PLP1 ERLIN1 TRIM13 SLC22A1 SLC3A2 PTK2B PLXNA1 PLXDC1 SPPL2B C5 AP2S1 SRPK3 SOX11 ABCC6 WNT7A CBLL1 AGL RPL18 WSB2 RGS5 SLC38A7 C2CD5 PLSCR4 RFX1 EDA2R
POP5 ERC2 ATXN10 SIKE1 CTRB2 SLC38A6 RIMS2 PLS3 AK2 CDH3 RAB27A SSTR3 PODXL SPN PKLR CYP2E1 CYLD ASCC1 SOD2 RNASEH2A REEP4 EPOR GINS3 BIN3 JUN
SLC30A10 CDHR1 ISYNA1 POLR2J NR0B2 SLC29A1 NR0B1 ASRGL1 RFPL2 CAPN1 KATNA1 CLN5 EPHA3 ADAMTS7 PTMA ADH5 PKP3

Down-regulated or lower (50):
- MOCS2 (molybdenum cofactor synthesis 2)
- GNPAT (glyceronephosphate O-acyltransferase)
- SPEN (spen family transcriptional repressor)
- MMP2 (matrix metallopeptidase 2)
- EIF3M (eukaryotic translation initiation factor 3 subunit M)
- KLHL22 (kelch like family member 22)
- DSP (desmoplakin)
- PTPN22 (protein tyrosine phosphatase non-receptor type 22)
- HDGFL3 (HDGF like 3)
- ZNF783 (zinc finger protein 783)
- ZNF79 (zinc finger protein 79)
- CTNND1 (catenin delta 1)
- SESN1 (sestrin 1)
- IKBKB (inhibitor of nuclear factor kappa B kinase subunit beta)
- BRD4 (bromodomain containing 4)
- PTPRK (protein tyrosine phosphatase receptor type K)
- ALCAM (activated leukocyte cell adhesion molecule)
- CD6 (CD6 molecule)
- RAP1GAP (RAP1 GTPase activating protein)
- CHMP6 (charged multivesicular body protein 6)
- RADX (RPA1 related single stranded DNA binding protein, X-linked)
- ZNHIT6 (zinc finger HIT-type containing 6)
- ZNF787 (zinc finger protein 787)
- HS3ST1 (heparan sulfate-glucosamine 3-sulfotransferase 1)
- ASAP3 (ArfGAP with SH3 domain, ankyrin repeat and PH domain 3)
- BBS4 (Bardet-Biedl syndrome 4)
- IL6ST (interleukin 6 cytokine family signal transducer)
- BLVRA (biliverdin reductase A)
- DPP6 (dipeptidyl peptidase like 6)
- NRF1 (nuclear respiratory factor 1)
- BCL7A (BAF chromatin remodeling complex subunit BCL7A)
- WASHC3 (WASH complex subunit 3)
- ANK2 (ankyrin 2)
- ABHD2 (abhydrolase domain containing 2, acylglycerol lipase)
- BMP3 (bone morphogenetic protein 3)
- IKBKE (inhibitor of nuclear factor kappa B kinase subunit epsilon)
- KLF9 (KLF transcription factor 9)
- CDK7 (cyclin dependent kinase 7)
- CEP85 (centrosomal protein 85)
- APBA2 (amyloid beta precursor protein binding family A member 2)
- RNMT (RNA guanine-7 methyltransferase)
- DLK1 (delta like non-canonical Notch ligand 1)
- HYOU1 (hypoxia up-regulated 1)
- CACNB1 (calcium voltage-gated channel auxiliary subunit beta 1)
- DYNLT3 (dynein light chain Tctex-type 3)
- ATP5PO (ATP synthase peripheral stalk subunit OSCP)
- KCND3 (potassium voltage-gated channel subfamily D member 3)
- ARSJ (arylsulfatase family member J)
- ZNHIT2 (zinc finger HIT-type containing 2)
- ZNHIT3 (zinc finger HIT-type containing 3)
